Organism: Mus musculus
Source: Enrichr library Gene Perturbations from GEO
Set type: genes differentially expressed after knockdown, knockout, mutation or overexpression of the named gene
Resource: http://www.ncbi.nlm.nih.gov/geo/

Up-regulated or higher (496):
2010003K11Rik, Abca5, Abcg1, Ccr9, Acot9, Adamts2, Adamts5, Adamts9, Adamtsl2, Adgre1, AI607873, Akr1b1, Akr1c18, Aldh18a1, Aldh1b1, Alpk1, Angptl2, Angptl8, Anln, Anxa2, Anxa5, Apoa4, Aqp7, Arhgap11a, Arhgap19,
Asf1b, Aspm, Atad2, Atf3, Aurka, Aurkb, Axl, B4galt6, BC005685, BC018473, Bcl2a1a, Bcl2a1d, Bhlhe40, Bicc1, Blnk, Bmp8b, Btg2, Bub1, Bub1b, C1qb, C3ar1, C5ar1, Capg, Capn6, Casp12,
Ccdc120, Ccdc3, Ccdc80, Ccl3, Ccl5, Ccl6, Ccn2, Ccna2, Ccnb1, Ccnb2, Ccnd1, Ccr2, Cd180, Cd200l1, Cd24a, Cd34, Cd48, Cd52, Cd53, Cd63, Cd68, Cd72, Cd74, Cd9, Cd93,
Cdc20, Cdc23, Cdca2, Cdca3, Cdca8, Cdk1, Cdkn1a, Cdkn2c, Cdkn3, Cenpa, Cenpe, Cenpf, Cenpm, Cenpn, Chek1, Chrm3, Cib3, Cidec, Cip2a, Ckap2, Ckap2l, Clca1, Clec12a, Clec4n, Clec7a,
Cln6, Col14a1, Col1a1, Col1a2, Col3a1, Col6a3, Cpxm1, Creb3l1, Csf2rb2, Csrp1, Ctss, Cx3cl1, Cx3cr1, Cxcl14, Cxcr4, Cyba, Cybb, Cygb, Cyp2a22, Cyp2b10, Cyp2b9, Cyp4f16, Cystm1, Cyth4, D17H6S56E-5,
Dapp1, Dbf4, Ddias, Ddit4, Ddr1, Ddr2, Depdc1a, Dhrs9, Diaph3, Dlgap5, Dnajb1, Dock10, Dock2, Dpt, Dtl, Dusp8, Ear10, Ear12, Ect2, Eda2r, Ednrb, Egr2, Elmo1, Elovl7, Emp1,
Enc1, Endod1, Entpd1, Epdr1, Esco2, Ets2, Fam81a, Fblim1, Fbln5, Fcgr4, Fhl2, Fignl1, Fndc10, Fos, Frzb, Fstl1, Fxyd5, Fxyd6, Fyb1, G2e3, Gabra3, Gabrb3, Gas2l3, Gdf10, Gdf15,
Gdpd1, Gja1, Gldn, Gm3579, Gm7334, Golm1, Gpc6, Gpnmb, Gpr137b, Gpr65, Gpx3, Gpx8, Gramd1b, Gria3, Gsta1, Gsta5, Gstm3, Gvin-ps3, Gvin1, Gvin2, Gvin4, H19, H2-Aa, H2-Ab1, H2-Eb1,
H2-M2, H2-Q1, H2ac15, Hapln1, Havcr2, Hmmr, Hpgds, Hpse, Hspa1b, Hunk, Id1, Ifi209, Ifi211, Ifi27l2a, Ifi30, Ifi44, Igf2bp3, Igk-V1, Igkv1-117, Igkv6-15, Il1a, Il2rg, Inpp5j, Iqgap1, Iqgap3,
Irf7, Islr, Isyna1, Itga4, Itga8, Itgax, Itgb2, Itgb8, Itgbl1, Itih5, Jun, Kdelr3, Kif11, Kif20b, Mpp1, Kif23, Kif2c, Klf10, Klf6, Knl1, Knstrn, Krt8, Lacc1, Lair1, Lama2, Laptm5,
Lbh, Lcn2, Lgals1, Lgals3, LHFP, Lilrb4a, Lilrb4b, LOC100038947, Lox, Loxl1, Lpl, Lrrc39, Lsp1, Lum, Ly6a, Ly6c1, Ly6d, Ly86, Ly9, Lysmd2, Lyz2, Mad2l1, Map4k4, Mastl, Mcm2,
Mcm4, Mcm5, Mcm6, Meg3, Mela, Hgf, Mfap4, Mfge8, Mfsd2a, Mir223, Mis18bp1, Mki67, Mlkl, Mmp12, Mmp13, Mmp2, Mogat1, Mpeg1, Mrc2, Ms4a4c, Ms4a6b, Ms4a6c, Ms4a6d, Ms4a7, Mt1,
Mt2, Mtmr11, Mtnr1a, Mybl1, Myh10, Myo1f, Myo7b, Myof, Nabp1, Ncapg, Ncapg2, Ncaph, Nckap1l, Nedd9, Nek2, Neurl1b, Nid1, Nipal2, Noct, Npdc1, Ear2, Nr4a1, Nrg1, Nrg4, Ntrk2,
Nuf2, Nusap1, Oas1a, Oas2, Oasl2, Olfml3, Or5v1b, Orm2, Osbpl3, P2ry6, Pam, Pamr1, Parp8, Pbk, Pcolce, Pdgfa, Pdgfra, Pdgfrb, Pdk4, Peg10, Per1, Phlda2, Phlda3, Pla2g7, Plac8,
Plat, Pld4, Plek, Plekha1, Plet1, Plk1, Plk3, Plk4, Plod2, Plpp2, Pls1, Plxdc2, Pmepa1, Ppl, Prc1, Prr11, Prrg4, Ptafr, Ptgr1, Ptprc, Rab31, Rab7b, Racgap1, Rad18, Rgs1,
Rgs2, Rhob, Rhoc, Robo1, Robo2, Rrm2, Runx1, S100a11, Sack1b, Samd9l, Scamp5, Scara3, Cd36, Scd2, Scube1, Sdr16c5, Sectm1a, Selplg, Sema4d, Sla, Serpina7, Serpinb6a, Serpinb8, Serpine1, Sgce,
Sgo2a, Spp1, Shc2, Shcbp1, Sirpa, Ska3, Slamf7, Slc13a3, Slc13a5, Slc15a3, Slc16a5, Slc1a4, Slc20a1, Slc22a27, Slc35f2, Slc6a8, Slfn2, Slfn8, Smc2, Smc4, Smpd3, Soat1, Spag5, Sparcl1, Spc25,
Spi1, Spon2, Sprr1a, Srxn1, Stap1, Stil, Sting1, Stk39, Stmn1, Sult1e1, Susd2, Svep1, Tagap, Tagln2, Tbx20, Tcf21, Tcim, Tex52, Tff3, Tgfb3, Tgfbi, Tgm2, Tgtp1, Thbd, Thbs1,
Thbs2, Themis, Tifa, Timp1, Timp2, Tinag, Tlr1, Tlr13, Tlr7, Tlr8, Tm4sf4, Tmc5, Tmeff2, Tmem43, Tmem45a, Tmem71, Tmsb4x, Tnc, Tnfrsf10b, Tnfrsf21, Top2a, Tpm1, Tpm4, Tpx2, Treh,
Trim30a, Tspan8, Ttk, Tuba8, Tubb2a, Tubb6, Tyrobp, Uap1l1, Ube2c, Ucp2, Ugt2b37, Unc5b, Usp18, Vav1, Vcam1, Vim, Vtcn1, Wee1, Rad51, Zbp1

Down-regulated or lower (104):
- Abca8a (ATP-binding cassette, sub-family A member 8a)
- Adgrf1 (adhesion G protein-coupled receptor F1)
- Adrb3 (adrenergic receptor, beta 3)
- AI317395
- Amy2a4 (amylase 2a4)
- Amy2a5 (amylase 2a5)
- Ca1 (carbonic anhydrase 1)
- Camk1d (calcium/calmodulin-dependent protein kinase ID)
- Cpb1 (carboxypeptidase B1)
- Carmil1 (capping protein regulator and myosin 1 linker 1)
- Cd163 (CD163 antigen)
- Cel (carboxyl ester lipase)
- Cela1 (chymotrypsin-like elastase family, member 1)
- Cela2a (chymotrypsin-like elastase family, member 2A)
- Cela3b (chymotrypsin-like elastase family, member 3B)
- Ces1e (carboxylesterase 1E)
- Ces2a (carboxylesterase 2A)
- Ces3b (carboxylesterase 3B)
- Ces4a (carboxylesterase 4A)
- Cish (cytokine inducible SH2-containing protein)
- Clec2h (C-type lectin domain family 2, member h)
- Clps (colipase, pancreatic)
- Cpa1 (carboxypeptidase A1, pancreatic)
- Cpa2 (carboxypeptidase A2, pancreatic)
- Ctrb1 (chymotrypsinogen B1)
- Ctrl (chymotrypsin-like)
- Cyp2c37 (cytochrome P450, family 2. subfamily c, polypeptide 37)
- Cyp2c54 (cytochrome P450, family 2, subfamily c, polypeptide 54)
- Cyp7b1 (cytochrome P450, family 7, subfamily b, polypeptide 1)
- Cyp8b1 (cytochrome P450, family 8, subfamily b, polypeptide 1)
- Depp1 (DEPP1 autophagy regulator)
- Dmbt1 (deleted in malignant brain tumors 1)
- Dpys (dihydropyrimidinase)
- Dsg1a (desmoglein 1 alpha)
- Efna3 (ephrin A3)
- Elovl3 (ELOVL fatty acid elongase 3)
- Fam13a (family with sequence similarity 13, member A)
- Fgf1 (fibroblast growth factor 1)
- Fn3k (fructosamine 3 kinase)
- Fzd8 (frizzled class receptor 8)
- Gdpd3 (glycerophosphodiester phosphodiesterase domain containing 3)
- Gm10644 (predicted gene 10644)
- Gm4956 (predicted gene 4956)
- Gp2 (glycoprotein 2 zymogen granule membrane)
- Hes6 (hairy and enhancer of split 6)
- Hnf4aos (hepatic nuclear factor 4 alpha, opposite strand)
- Hsd3b5 (hydroxy-delta-5-steroid dehydrogenase, 3 beta- and steroid delta-isomerase 5)
- Igfals (insulin-like growth factor binding protein, acid labile subunit)
- Klb (klotho beta)
- Lrit1 (leucine-rich repeat, immunoglobulin-like and transmembrane domains 1)
- Lrit2 (leucine-rich repeat, immunoglobulin-like and transmembrane domains 2)
- Mir22 (microRNA 22)
- Mug7-ps (murinoglobulin 7, pseudogene)
- Mup21 (major urinary protein 21)
- N4bp2l1 (NEDD4 binding protein 2-like 1)
- Nr0b2 (nuclear receptor subfamily 0, group B, member 2)
- Onecut1 (one cut domain, family member 1)
- P2ry4 (pyrimidinergic receptor P2Y, G-protein coupled, 4)
- Pcp4l1 (Purkinje cell protein 4-like 1)
- Pde9a (phosphodiesterase 9A)
- Pdia2 (protein disulfide isomerase associated 2)
- Pdilt (protein disulfide isomerase-like, testis expressed)
- Pla2g1b (phospholipase A2, group IB, pancreas)
- Plekhb1 (pleckstrin homology domain containing B1)
- Pnlip (pancreatic lipase)
- Pnliprp1 (pancreatic lipase related protein 1)
- Pnliprp2 (pancreatic lipase-related protein 2)
- Pou2af2 (POU domain, class 2, associating factor 2)
- Prss2 (serine protease 2)
- Prss3b (serine protease 3B)
- Prss3l (serine protease 3 like)
- Reg1 (regenerating islet-derived 1)
- Reg2 (regenerating islet-derived 2)
- Rfx4 (regulatory factor X, 4 (influences HLA class II expression))
- Rnase1 (ribonuclease, RNase A family, 1 (pancreatic))
- Saa3 (serum amyloid A 3)
- Scnn1a (sodium channel, nonvoltage-gated 1 alpha)
- Sdr9c7 (4short chain dehydrogenase/reductase family 9C, member 7)
- Selenbp2 (selenium binding protein 2)
- Serpina12 (serine (or cysteine) peptidase inhibitor, clade A (alpha-1 antiproteinase, antitrypsin), member 12)
- Serpina4-ps1 (serine (or cysteine) peptidase inhibitor, clade A, member 4, pseudogene 1)
- Slc13a2 (solute carrier family 13 (sodium-dependent dicarboxylate transporter), member 2)
- Slc15a5 (solute carrier family 15, member 5)
- Slc17a2 (solute carrier family 17 (sodium phosphate), member 2)
- Slc17a8 (solute carrier family 17 (sodium-dependent inorganic phosphate cotransporter), member 8)
- Slc2a5 (solute carrier family 2 (facilitated glucose transporter), member 5)
- Slc39a2 (solute carrier family 39 (zinc transporter), member 2)
- Slco1a1 (solute carrier organic anion transporter family, member 1a1)
- Slco1a4 (solute carrier organic anion transporter family, member 1a4)
- Snora44 (small nucleolar RNA, H/ACA box 44)
- Snx29 (sorting nexin 29)
- Sucnr1 (succinate receptor 1)
- Sult2a8 (sulfotransferase family 2A, dehydroepiandrosterone (DHEA)-preferring, member 8)
- Sult5a1 (sulfotransferase family 5A, member 1)
- Susd4 (sushi domain containing 4)
- Sycn (syncollin)
- Tff2 (trefoil factor 2 (spasmolytic protein 1))
- Thrsp (thyroid hormone responsive)
- Trhde (TRH-degrading enzyme)
- Try10 (trypsin 10)
- Try5 (trypsin 5)
- Unc93a2 (unc-93 homolog A2)
- Upp2 (uridine phosphorylase 2)
- Zg16 (zymogen granule protein 16)

Gene set: Ikbkg KO mouse GSE33161 sample 1701
Study: GSE33161
